Organism: Rattus norvegicus
Source: Enrichr library DrugMatrix
Set type: genes differentially expressed in rat or human cells and tissues after a compound
Resource: https://ntp.niehs.nih.gov/drugmatrix/

Up-regulated or higher (312):
Tnfsf12, Mrps14, Pfdn1, Ctla2a, Rpl29, Rbm8a, Lum, Rab21, Acadl, Wbp1l, Akr1a1, Psenen, Higd2a, Dnaja2, Psmd2, Sparc, Srm, Tnfrsf12a, Snw1, Mrpl32, Nexn, Idh3g, Ssr3, Alkbh3, Anapc5,
Rps20, Mrps23, Grk2, Rnasek, Cstb, Cacna2d1, Tmcc2, Gpha2, Optn, Casq2, Gpihbp1, Clu, Slc25a25, Mfn2, Sub1, Abtb2, Atp5mc1, Setd3, Glul, Rpl23, Vegfa, Timp4, Cct2, Atp5f1d, St3gal6,
Stmp1, Poglut3, Lamtor2, Prpsap2, Uba3, Tceal8, Sgcb, Tomm20, Acot13, Slc25a30, Tor3a, Psmb3, Kcna2, Ppp1r3c, Coq10a, Decr1, Trim63, LOC685883, Lmod2, Actn2, Calm3, Hadhb, Atp1b3, Tubb4b, Cox7a2l,
Atp5f1a, Idh3a, Acadvl, Cd36, Mrfap1, Fam162a, Mpc1, Ldhb, Ttc7b, Ltap1, Rrp7a, Bag2, Tmem38b, Eef1b2, Micu2, Rps10, Ckm, Rbis, Cdc42, Cacnb1, Pacc1, Mrpl30, Ppp1ca, Rhoc, Mtres1,
Dnajb6, Pde4b, Fundc1, Mybpc2, Vps51, Atp5f1c, Gadd45a, Ca3, Sf3b2, Selenop, Mrps27, Cul3, Kgd4, Smtnl2, Pde4dip, Hikeshi, Npm1, Ccn2, Slc7a12, Mustn1, Etfb, Ciao2a, Psme2, Mrpl15, Mrpl42,
Rpl12, Eif3g, Tagln, Nol3, Csgalnact2, Dis3l, Myl3, Grhpr, Ybx3, Dgcr6, Fdft1, Serbp1, Fmc1, Lamb1, Psme1, Scoc, S100b, Psmc5, Ndufa5, Psme3, Cavin2, Gbe1, Lmcd1, Psmd11, Rps8,
Ndufs6, Cox7b, Eif5, Chmp6, Pgap6, Mgp, Arl8b, Wdr1, Enc1, Cox14, Psmd4, Col6a3, Tsc22d1, Alas1, Csrp3, Gja1, Psma2, Ammecr1l, Atg101, Pole4, Msrb1, LOC685548, Aldh6a1, Pxmp2, Rpl32,
Psmb4, Mrpl43, Vdac2, Ceacam9, Coa5, Pfdn5, Ndufb7, Ube2g1, Eif4ebp1, Zdhhc4, Fhl1, Nnt, Cycs, Klhl41, Cryab, Tfrc, Hnrnpa1, Tmod1, Ccl6, Itgb1bp2, Ubqln1, Mrpl17, Tmem11, Vamp5, Uba2,
Pdk4, Mrps9, Tmpo, Mrpl16, Nomo1, Psma6, Stmn1, Ampd1, Bckdhb, Psmd6, Chac1, Plcg1, B3GNT1, Rpl35a, Bsg, Mtx2, Stk10, Hspb7, Cav3, Adi1, Cd53, Fermt2, Park7, Cpt1b, Cdc50a,
Tob2, Depp1, Fabp4, Derl1, Ube2v2, Btbd1, Mrpl41, Ltv1, Bag6, Bzw2, Cox8b, Tbca, Sln, Tmem252, Tpm1, Lage3, Mrps30, Slc35e4, Arf4, Ltn1, Anapc11, Pnpla2, Eif4e, Ran, Cbr4,
Nap1l4, Tmem256, Mllt3, Ifngr1, Ifrd1, Ptpn11, LOC494529, Lynx1, Mrps28, Dync1i2, Rpsa, Cavin3, Mafb, Arl6ip5, Tnni2, Micos10, Amfr, Atp6v1c1, Mfge8, Pabir1, Lgals1, RT1-Da, Washc3, Mrps35, Ttc1,
Trir, Atp5mc3, Axin1, Mcee, Dusp2, Ndufs7, Nnat, Pdlim1, H1f0, Pcbp1, Scp2, Ptgr2, Mrps7, Ndufv2, Cav1, Luc7l2, Ryk, Chchd3, Hmgn1, Plekhf1, Uxt, Rbm3, Card19, Ikzf5, Trim72,
Txn1, Arrdc2, Gadd45gip1, Tcp1, Klf9, Cdkn1a, Sorbs1, Cd63, Rps11, Cebpd, Zfp36, Mob4

Down-regulated or lower (287):
Abi3bp, Abra, Acadm, Acads, Ackr3, Acsl3, Acta1, Actn3, Agl, Agpat1, Ahdc1, Akap1, Ankrd9, Anxa5, Ap1s2, Ap2m1, Apoo, Araf, Asb8, Atf3, Atp5mc2, Atp5mf, Atp5pb, Atp5po, Bckdk,
Bin1, Bola1, Bpgm, Btg2, C1qbp, Cacng1, Calm2, Casq1, Ccdc80, Ccng1, Cfl1, Clk3, Clp1, Cltc, Col2a1, Col6a1, Cops4, Cops9, Coq3, Cox5a, Cox6a2, Crat, Cs, Csde1, Ctbp1,
Cxxc5, Dapk1, Dcn, Ddit4l, Ddx6, Desi2, Dhrs3, Dhrs7c, Dlat, Dmac1, Dot1l, Dynll1, Dyrk2, Echs1, Eef1g, Eif2s2, Eif4g2, Emc10, Faap24, Fem1b, Fh, Fitm1, Flna, Fos, Foxa3,
Fth1, G0s2, Gars1, Gdf1, Ghdc, Glod5, Gnpat, Gpcpd1, Gpx3, Gsta2, Hadh, Hhatl, Hmga2, Hmgn3, Hnrnpm, Hopx, Hprt1, Hrg, Hspa8, Hspb6, Ibsp, Id1, Id3, Ier2, Iftap,
Igfbp5, Il15, Inhbe, Ipo13, Iqsec2, Isca1, Isg20l1, Itm2c, Jade1, Jam2, Jtb, Jun, Kcnt1, Klc1, Klc2, Klf4, Klhl5, Kmt2b, Kmt5a, Lamp1, Lamtor1, Ldb3, Ldha, Ldhal1, LOC100125365,
Ltbp4, Maf, Mag, Map2k5, Mapk6, Mast4, Mat2b, Mdh1, Mdh2, Me1, Med1, Mgat3, Mif, Mlip, Mpst, Mrps15, Msl2, Mss51, Mtarc2, Mtdh, Mybpc1, Mybph, Myh9, Myl11, Myot,
Mypn, Ndufa3, Ndufaf8, Ndufb10, Ndufb8, Ndufs2, Nedd4, Cbfb, Nlgn2, Nme2, Npc2, Nrep, Nup155, Obscn, Ola1, Orai1, Otud4, P4ha1, Palm2akap2, Pccb, Pcolce, Pgam1, Pgk1, Pgm1, Pgp,
Phkg1, Phospho1, Plec, Plk2, Plpp7, Pnrc1, Popdc1, Popdc2, Ppp1cc, Ppp1r1a, Ppp3ca, Ppp3r1, Prdx2, Prkar2a, Prph, Psma5, Psmb7, Psmc2, Ptcd3, Ptgfrn, Ptp4a3, Ptpa, Pts, Qki, Rabl6,
Rack1, Rb1, Rexo4, RGD1561181, Rheb, Rmnd5a, Rnf10, Rnf217, Rnf7, Rnpep, Rpl10, Rpl10a, Rpl39, Rps15, Rps19, Rps3a, Rreb1, Rtl8a, Rtn2, Rxrg, Samm50, Schip1, Scn1b, Scn4a, Selenow,
Sert1, Sfrp2, Sh3bgr, Six1, Slc12a2, Slc25a3, Slc25a4, Slc37a4, Slc38a2, Slco4a1, Slu7, Smad5, Smim7, Smndc1, Smpd1, Sms, Sod2, Spop, Sptbn1, Src, Stac3, Stradb, Sypl1, Tcea3, Tceal9,
Tcf4, Thbs4, Tjp1, Tmed10, Tmed2, Tmed7, Tmed9, Tmem109, Tmem134, Tmem38a, Tmem65, Tnc, Tnks2, Tomm22, Tpt1, Trak1, Tsc22d4, Txnip, Ubald1, Ube2l3, Ube3c, Ugp2, Uqcc1, Uqcrh, Urod,
Use1, Uso1, Vezf1, Vim, Wdr77, Wsb2, Ybx1, Ywhag, Zfand6, Zfhx4, Zfp142, Zfp36l1

Gene list: Mevastatin-1200 mg/kg in CMC-Rat-Skeletal muscle-5d
